Proglumide_HepG2/C3A
Homo sapiens, Harmonizome dataset Tahoe Therapeutics Tahoe 100M Perturbation Atlas

Proglumide perturbation in HepG2/C3A cell line (Tahoe Therapeutics)

Set type: drug perturbation
Association: gene-drug perturbation associations by differential expression of gene following drug perturbation
Measurement: gene expression by RNA-seq

Increased expression (100):
DDIT4 TF PLOD2 ACSL4 DTNA VEGFA SERPINE1 HSP90AA1 RPL11 P4HA1 BHLHE40 ERRFI1 RPS12 RPL26 KMT2C PPP6R3 BNIP3 QKI ZNF292 CRY1 CPE HIVEP2 RPS8 ID2 MAN1A1
FHIP1A SPAG9 RBM39 RPS14 NAP1L1 GRK3 RPL21 RRBP1 ROBO1 RACK1 NEDD4L UBA6 TRIO RNF149 GOLGA4 PTMA BIRC3 SLC11A2 PER2 UBR5 RAB6A ATP1B1 FAM162A VMP1 FXR1
ELL2 ESYT2 NUP58 PTPRK ZMYM2 MLLT10 EIF5B PDE10A RPS2 MYO1B GK SOD2 CTNNB1 HDGF NOTUM NAMPT ATP2C1 FMNL2 TRIM26 RPS6KA3 RPL37A EPB41L2 PPP2CB WDR45B EIF3A
RLF UBE2H YES1 CLU APOH EIF4B ZNF207 TCIM AFDN RPS11 SIK3 CSNK1A1 NPM1 NFATC2 RAB10 CASC3 PTPRM PDE8A KTN1 GPAM TNRC6B CCL20 FTH1 STK17A SETD5

Decreased expression (100):
FN1, PLCB1, AKAP12, IGF2, MT2A, SLC38A2, GPC6, SERPINA1, EHBP1, ITGA2, SPATS2L, HSP90B1, FOXP1, DLC1, IGFBP1, APLP2, STAT1, TIMP1, DCBLD2, VCL, HMGA1, PEG3, DOCK4, FRMD5, EEF2,
ITGB5, IMMP2L, RUNX1, NRIP1, TMSB10, MAML2, CNKSR3, SMYD3, JAG1, ARPC2, ZSWIM5, ITGB1, MARCHF7, TRAM1, FAT1, ATXN1, KDM7A, AOPEP, GAPDH, ARL5B, SERBP1, AGAP1, ATP10A, PTPRN2, CEMIP2,
LAP3, SPTBN1, CPEB4, NPAS2, PRKCA, EEPD1, ADGRG6, PRAG1, PGK1, RPS5, SMAD3, ARFGEF3, TNFSF14, ANKRD11, ACSL3, JMJD1C, PDE4D, ZBTB20, KRT8, TMEM50A, IGF1R, RPS19, AMBP, CSGALNACT2, FARP1,
FOXN3, PARD3, ACTN4, ROCK2, CFB, TBC1D8, C3, UBASH3B, MT1X, PAWR, LPIN2, LCOR, SOX4, ZMYND8, RELL1, SORBS1, HSPD1, GLRX, WASF2, ASPH, GAREM1, FERMT1, PHF14, SLC2A3, LOC112694756
